LY-2584702 (tosylate salt)_H4
Homo sapiens, Harmonizome dataset Tahoe Therapeutics Tahoe 100M Perturbation Atlas

LY-2584702 (tosylate salt) perturbation in H4 cell line (Tahoe Therapeutics)

Set type: drug perturbation
Association: gene-drug perturbation associations by differential expression of gene following drug perturbation
Measurement: gene expression by RNA-seq

Increased expression (100):
- GAPDH (glyceraldehyde-3-phosphate dehydrogenase)
- IGFBP3 (insulin like growth factor binding protein 3)
- NDRG1 (N-myc downstream regulated 1)
- ASPH (aspartate beta-hydroxylase)
- KYNU (kynureninase)
- SMAD3 (SMAD family member 3)
- MYH9 (myosin heavy chain 9)
- COL6A3 (collagen type VI alpha 3 chain)
- SERPINE1 (serpin family E member 1)
- HDAC9 (histone deacetylase 9)
- FNDC3B (fibronectin type III domain containing 3B)
- MSN (moesin)
- HNRNPA1 (heterogeneous nuclear ribonucleoprotein A1)
- STC1 (stanniocalcin 1)
- PPP1R15A (protein phosphatase 1 regulatory subunit 15A)
- FAM13A (family with sequence similarity 13 member A)
- LDHA (lactate dehydrogenase A)
- MT2A (metallothionein 2A)
- AGPAT5 (1-acylglycerol-3-phosphate O-acyltransferase 5)
- TXNIP (thioredoxin interacting protein)
- NEDD4L (NEDD4 like E3 ubiquitin protein ligase)
- MCL1 (MCL1 apoptosis regulator, BCL2 family member)
- ARRDC3 (arrestin domain containing 3)
- PLOD2 (procollagen-lysine,2-oxoglutarate 5-dioxygenase 2)
- CLTC (clathrin heavy chain)
- EEF2 (eukaryotic translation elongation factor 2)
- EEF1A1 (eukaryotic translation elongation factor 1 alpha 1)
- DTNA (dystrobrevin alpha)
- NAMPT (nicotinamide phosphoribosyltransferase)
- ARIH1 (ariadne RBR E3 ubiquitin protein ligase 1)
- UBC (ubiquitin C)
- MCTP2 (multiple C2 and transmembrane domain containing 2)
- HELZ (helicase with zinc finger)
- PHLDA1 (pleckstrin homology like domain family A member 1)
- LOC102724023 (glutamine amidotransferase class 1 domain containing 3B)
- DGKD (diacylglycerol kinase delta)
- PABPC1 (poly(A) binding protein cytoplasmic 1)
- TM9SF3 (transmembrane 9 superfamily member 3)
- IGF2BP3 (insulin like growth factor 2 mRNA binding protein 3)
- VMP1 (vacuole membrane protein 1)
- RPS12 (ribosomal protein S12)
- FTL (ferritin light chain)
- ZSWIM6 (zinc finger SWIM-type containing 6)
- IFIT2 (interferon induced protein with tetratricopeptide repeats 2)
- GFPT2 (glutamine--fructose-6-phosphate transaminase 2)
- ITGB1 (integrin subunit beta 1)
- HIVEP2 (HIVEP zinc finger 2)
- FLNA (filamin A)
- AFF1 (ALF transcription elongation factor 1)
- C1S (complement C1s)
- NFKB1 (nuclear factor kappa B subunit 1)
- LRRC59 (leucine rich repeat containing 59)
- ADM (adrenomedullin)
- SIPA1L1 (signal induced proliferation associated 1 like 1)
- TNIP1 (TNFAIP3 interacting protein 1)
- RPL28 (ribosomal protein L28)
- MAST4 (microtubule associated serine/threonine kinase family member 4)
- RPL7 (ribosomal protein L7)
- SHB (SH2 domain containing adaptor protein B)
- EIF3E (eukaryotic translation initiation factor 3 subunit E)
- ATP13A3 (ATPase 13A3)
- RPL3 (ribosomal protein L3)
- APP (amyloid beta precursor protein)
- EIF1 (eukaryotic translation initiation factor 1)
- TLE4 (TLE family member 4, transcriptional corepressor)
- SYNE2 (spectrin repeat containing nuclear envelope protein 2)
- DPY19L1 (dpy-19 like C-mannosyltransferase 1)
- YWHAG (tyrosine 3-monooxygenase/tryptophan 5-monooxygenase activation protein gamma)
- SLC2A3 (solute carrier family 2 member 3)
- HSP90AB1 (heat shock protein 90 alpha family class B member 1)
- MPP2 (MAGUK p55 scaffold protein 2)
- FHIP1A (FHF complex subunit HOOK interacting protein 1A)
- RBMX (RNA binding motif protein X-linked)
- WWOX (WW domain containing oxidoreductase)
- UBE2O (ubiquitin conjugating enzyme E2 O)
- DNAJC5 (DnaJ heat shock protein family (Hsp40) member C5)
- ALG13 (ALG13 UDP-N-acetylglucosaminyltransferase subunit)
- FBXL7 (F-box and leucine rich repeat protein 7)
- PDK3 (pyruvate dehydrogenase kinase 3)
- AUTS2 (activator of transcription and developmental regulator AUTS2)
- CALU (calumenin)
- RICTOR (RPTOR independent companion of MTOR complex 2)
- SON (SON DNA and RNA binding protein)
- MGAT5 (alpha-1,6-mannosylglycoprotein 6-beta-N-acetylglucosaminyltransferase)
- GLS2 (glutaminase 2)
- TRIO (trio Rho guanine nucleotide exchange factor)
- DDIT4 (DNA damage inducible transcript 4)
- PCM1 (pericentriolar material 1)
- RPL17-C18orf32 (RPL17-C18orf32 readthrough)
- SFPQ (splicing factor proline and glutamine rich)
- ZCCHC7 (zinc finger CCHC-type containing 7)
- WAC (WW domain containing adaptor with coiled-coil)
- GPHN (gephyrin)
- ROCK1 (Rho associated coiled-coil containing protein kinase 1)
- RPL27A (ribosomal protein L27a)
- NAP1L1 (nucleosome assembly protein 1 like 1)
- SND1 (staphylococcal nuclease and tudor domain containing 1)
- UBR3 (ubiquitin protein ligase E3 component n-recognin 3)
- IFIT1 (interferon induced protein with tetratricopeptide repeats 1)
- H3-3B (H3.3 histone B)

Decreased expression (100):
HSPA5 FN1 TMSB10 HSP90B1 VIM TPM4 PTMA HLA-B CANX AHNAK GRB10 TIMP3 PDE4D LRRFIP1 KCNMA1 LMAN1 GNAS SEMA3A VCL LOX POTEF PGK1 NAV1 P4HA2 MAP4
RPL35A IGF2 ANKIB1 IGFBP5 SAMD9 STK17A PCNX4 TMED9 CALR CD55 ENO1 GFPT1 CALD1 EGFR ZNF804A DDX17 PDIA4 OSMR TMSB4X GARS1 RTN4 PXDN HIP1 YWHAB PDIA3
BMPR2 SEMA5A TMEM123 ZMYND8 PTPRK RABGEF1 CD44 NAV3 KCTD16 RBMS3 EIF2AK1 TNS3 RPLP1 VEGFA TNNC1 ITGB3BP LCORL SERF2 CDK13 PARP14 SLC33A1 RRBP1 CBX3 ACTG1 SDC4
SBF2 HMGB1 TMEM165 IQCJ-SCHIP1 SH3KBP1 KCNQ5 AAK1 CARS1 PRMT2 DHRSX ADAMTS6 CENPF EHBP1 CKAP4 AHR CAV1 SAMD9L NSD2 SEC63 MORF4L2 TUBB EMP3 CAVIN1 IL7R HLA-A
